Organism: Homo sapiens
Source: Enrichr library SysMyo Muscle Gene Sets
Set type: genes differentially expressed in disease samples or models against controls
Resource: http://sys-myo.rhcloud.com/

Up-regulated or higher (133):
AASDHPPT, ABCA11P, ABRAXAS1, ALG9, ARHGAP29, BAZ2B, C14orf39, CCDC186, CDIN1, CEP290, CHD9, CLK4, CNOT6L, COL4A5, CPSF7, CREBRF, CRIM1, CTH, CXorf38, CYP4X1, DNAJB14, DTWD1, ELF2, EPG5, EWSR1,
FAM13A-AS1, FCHO2, FMNL2, FOXP2, FUBP3, G2E3, GPATCH8, GREB1L, GSPT2, HCN1, HERPUD2, HMGXB4, IDS, KDM5A, KIZ, L3MBTL3, LGI1, LPCAT2, LRP1B, LRRK2, LTN1, LYRM9, MBTD1, MED13L, MEIS1,
MGA, MIGA1, MSANTD2, MTF2, NAP1L2, NDUFA5, NEK1, NKAIN2, NR2F2, PA2G4, PAXIP1, PBX1, PHF3, PHIP, PIAS1, PIGM, POT1, PRKAA2, PUM1, PWWP3B, RADX, RALGAPA1, RAPGEF6, RASA2, RBM12B,
RCOR3, RFX3, RFX7, RNPC3, RP11-140I16.3, RP11-288C18.1, RP11-434B12.1, RP11-486G15.2, RP11-93H24.3, RP3-395M20.8, RPS6KA5, RRAGB, RSBN1L, SCAF8, SCAI, SEC16A, SECISBP2L, SEPSECS, SFR1, SHCBP1, SKAP2, SLC12A2-DT, SLC25A36, SMG1, SNRNP200,
SP4, SPCS2, SSBP2, SVIP, TAF2, TMEM106B, TMEM237, TMEM59, TRIM33, TRIM4, TRPM7, TSC22D1-AS1, TXNDC16, UBE2E1, UBN2, UBQLN2, UNC13C, UTP23, VEGFD, VPS13B, WBP11, XPO1, YTHDC1, ZBTB41, ZMAT1,
ZNF117, ZNF236, ZNF326, ZNF350, ZNF518A, ZNF577, ZNF638, ZRANB3

Gene set: MGS639 Human skel musc 20wk resistance training age60to80y v age20to30y GSE47881
Study: GSE47881
